AA-13-FM86_0.01uM
Homo sapiens, Harmonizome dataset NIBR DRUG-seq U2OS MoA Box Gene Expression Profiles

Dose=0.01uM, Alagebrium (Novartis, 216305)

Link: https://pubchem.ncbi.nlm.nih.gov/compound/216305
Set type: drug perturbation
Association: gene-drug perturbation associations by differential expression of gene following drug perturbation
Measurement: gene expression by RNA-seq

Increased expression (3):
COX6A1, RPLP1, NME1-NME2
